Gene set: AKT1
Organism: Homo sapiens
Source: Harmonizome dataset LINCS L1000 CMAP CRISPR Knockout Consensus Signatures
Set type: gene perturbation
Association: gene-gene associations by differential expression of gene A following perturbation of gene B
Measurement: gene expression by L1000 assay
v-akt murine thymoma viral oncogene homolog 1. The serine-threonine protein kinase encoded by the AKT1 gene is catalytically inactive in serum-starved primary and immortalized fibroblasts. AKT1 and the related AKT2 are activated by platelet-derived growth factor. The activation is rapid and specific, and it is abrogated by mutations in the pleckstrin homology domain of AKT1. It was shown that the activation occurs through phosphatidylinositol 3-kinase. In the developing nervous system AKT is a critical mediator of growth factor-induced neuronal survival. Survival factors can suppress apoptosis in a transcription-independent manner by activating the serine/threonine kinase AKT1, which then phosphorylates and inactivates components of the apoptotic machinery. Mutations in this gene have been associated with the Proteus syndrome. Multiple alternatively spliced transcript variants have been found for this gene. [provided by RefSeq, Jul 2011] (NCBI Entrez Gene Database, 207)
Link: https://ncbi.nlm.nih.gov/gene/207

Increased expression (250):
LCN2, LTF, PROM1, G0S2, OLFM4, GPX3, GABRP, BEX1, XIC, HSPA1A, TUBA4A, PXDN, PENK, SLPI, BGN, SMC1A, SMAD7, VTCN1, MT1HL1, CD9, MT1E, PEG3, CYP1B1, TFPI2, TSPO,
SPINK1, GOLGA8A, ELK3, PNMA2, MT1H, THBS4, CTSG, KCNJ16, RELN, ST3GAL5, CHI3L1, AMDHD2, SCPEP1, LOC283683, RUFY3, MMP7, PEG10, AKAP12, APOD, CRYAB, RRAGD, SLC75A1, TSPYL5, NT5E, ANKRD10,
UCHL1, TSPAN8, CRISP3, KANK1, ZBTB20, RGS4, AZU1, UGCG, PLBD1, MAFB, SFRP4, RAMP1, ST6GAL1, ABCA8, RNASE3, CLEC11A, LGALS3, KCNAB1, MT1G, TM4SF1, ALB, PRKAR2B, KRT14, TEX10, SCG5,
VPS13C, POLR2D, POU2AF1, PDE4DIP, GOLM1, MT1F, ARHGAP29, CRP, ABHD3, RARRES1, JMJD6, RIN2, PCNA, DPYSL2, FN1, ACSL3, LTBP2, NAP1L3, REEP1, ARMCX1, S100P, LYN, PRG2, GSPT2, SNAP25,
NKX2-2, ZMYND8, SCN3A, DEFA4, ORM1, VPS4B, NFIB, CFB, FGL1, DACH1, SORBS1, ZEB2, DCX, CHP1, CAB39, SSBP2, DDAH1, DGKZ, SYT11, GYG1, PCSK1N, CHST15, NOTCH2NLA, LPIN1, COL14A1,
GGT5, PKM, MFGE8, GRN, CAMP, GRAMD1C, CCND2, SOX9, KRAS, MT1X, AMBP, MTF2, TPST1, ARPC1B, CDO1, MMP9, RGS5, EIF5B, ALDH1A1, MYO6, MEG3, BBLN, MPO, RGL1, KLHL21,
ADO, AGT, QPRT, TGFA, GULP1, SERPINB2, ARID4A, POLE2, PBLD, TNIK, DCLK1, CDH2, IDH2, BMP2, TSPAN12, KLF2, DYNLL1, ATP13A3, KDSR, DNAJA3, SYNE3, PLK2, TSC22D4, BAHCC1, TAGLN,
BIN1, FAM222B, CHD7, GLA, ECM1, ZNF83, SCD, ATP1A2, MXRA7, INSIG1, SYNE1, MT2A, NCF1C, BSPRY, VPS13A, KRT5, SOD3, FRMD4A, ETV5, ADAM23, NCAM1, MAP2, NPY1R, ARPC5L, SOX11,
HMGN3, FGB, ZCCHC24, HTRA1, SIGLEC15, ME1, PDLIM4, NPY, PDGFRA, SOBP, SERPINA1, ACAT1, NSDHL, TMX4, HSD17B2, CDKN2A, HOMER1, BMP4, PLAAT3, MYB, FGF1, SGCE, TTR, HIP1R, PFKM,
C1R, CYP2E1, THBS2, STAG2, PPP2R2B, LCP1, GLS, PRSS3, ADGRG6, KRT15, LAMP5, DNAJB14, ABLIM3, KRT23, COL16A1, SLC37A4, ADAMTS3, DEFB1, MBL2, KLK5, TMT1A, ANXA5, ZMYM2, ABHD2, PCDH9

Decreased expression (249):
RPS4Y1, EIF1AY, RGCC, IGFBP2, TFF1, CD99, LAMP3, AKT1, SELENBP1, KDM5D, ZNF395, SLC7A11, TFF3, SLC2A1, SLC6A8, MAGEA3, COL4A5, HBB, NEBL, NTS, MAP7, EGLN3, PLA2G4A, TFAP2C, CCR7,
PRAME, MMP10, NPR3, HPGD, DDX3Y, FOXF1, CD40, FZD5, MMP12, COL4A6, FABP6, TGFBI, CD55, NEDD9, SLC16A1, PLEK2, FXYD3, NELL2, COL11A1, UQCRC2, PLP2, TMEM14B, IGFBP5, CPA3, ODC1,
GJA1, NQO2, ECI2, SSX1, INHBB, ADM, CTTN, MKNK1, HLA-DRA, MUC2, BCL11A, HSD17B8, KCNJ2, PAK1, BTG3, EMX2, SELENOP, HILPDA, HOXB7, PCK2, AQP3, UXT, PEA15, HCP5, CD2,
COPA, PSAT1, IL7R, PBK, ANOS1, GDE1, ALOX5AP, RHOA, TGFBR3, MYCL, KRT20, CHN1, SPINK4, STC1, VEGFA, SUMO3, WFDC1, CD83, HLA-DPA1, EIF3I, CHST1, ACTB, BPHL, LCK, SNX11,
COL5A2, GREB1, COG7, F13A1, HCRT, HLA-F, ANKS1B, CLEC2B, CD86, BMP7, HNMT, HSD11B2, HOXB6, SMARCA1, USP18, BIRC2, SLC1A5, IL10RB, CAMK2N1, GZMB, ETS2, GPR37, ZNF652, ENTPD1, TPM4,
CXCL10, FOXF2, CYTIP, KRT1, MED6, ABCF2, SORD, TKTL1, KYNU, SLC2A4RG, CHKB, DMAC2L, ALDH5A1, CD1E, CPS1, OAS2, GSTO1, SERPINB9, STXBP6, MYRF, IDO1, IFI16, COXFA4L2, CST1, KCNJ15,
SI, MAGEA12, RSL1D1, ACP3, PRSS21, APEX1, TIMM9, CYP2B6, CEBPG, SLC25A37, PBX1, MAPKAPK5-AS1, ZFP36, AUTS2, EIF2AK2, NPM1, CA9, TMPRSS2, MOCOS, PRDX2, USP9Y, FKBP4, ETHE1, XCL1, MYL9,
GCH1, HERPUD1, MYO1D, DAZAP2, CRKL, USP7, CLCA1, PTK7, ATP5PD, CARMIL1, EPB42, CD8A, COLEC12, KRT81, PRF1, MTARC2, C19orf53, GPM6B, RNASE6, CCL11, PRDX6, BLVRB, KHNYN, GPR18, CEP170B,
POPDC3, C1orf115, HSPD1, EIF2S3, ELAVL1, RFNG, ENO2, CYBRD1, CREM, CEMIP, HDDC2, TTTY15, ARNT2, SMYD2, DEFA5, SLAMF7, ADARB1, SRC, NKX3-1, ACOX2, CELSR1, ST6GALNAC5, REL, ALAS2, CBX1,
GUCY2C, EIF2S1, ADPRM, PCSK1, IL2RA, TESK1, CDC42BPB, HCCS, GZMA, HPGDS, TAL1, DFFA, TBC1D31, ENPP2, TRAF1, AHSP, CCR2, HPCAL1, SHMT2, SLC4A1, RALB, RHOH, PADI3, CD1C
